# novobiocin-4569

Organism: Homo sapiens
Source: Harmonizome dataset CMAP Signatures of Differentially Expressed Genes for Small Molecules
Set type: small molecule perturbation
Association: gene-small molecule associations by differential expression of gene following small molecule perturbation
Measurement: gene expression by microarray

Increased expression (98):
- AAK1 (AP2 associated kinase 1)
- ABCB9 (ATP binding cassette subfamily B member 9)
- ADCK2 (aarF domain containing kinase 2)
- ANKRD7 (ankyrin repeat domain 7)
- ATP6AP2 (ATPase H+ transporting accessory protein 2)
- BTG2 (BTG anti-proliferation factor 2)
- C1orf54 (chromosome 1 open reading frame 54)
- CAMKMT (calmodulin-lysine N-methyltransferase)
- CC2D1A (coiled-coil and C2 domain containing 1A)
- CFLAR (CASP8 and FADD like apoptosis regulator)
- CHRNB2 (cholinergic receptor nicotinic beta 2 subunit)
- CIB2 (calcium and integrin binding family member 2)
- CIDEB (cell death inducing DFFA like effector b)
- CLCN7 (Cl-/H+ antiporter 7)
- CLEC1A (C-type lectin domain family 1 member A)
- CNGA1 (cyclic nucleotide gated channel subunit alpha 1)
- CNTNAP2 (contactin associated protein 2)
- CORO2B (coronin 2B)
- CPA2 (carboxypeptidase A2)
- CREBZF (CREB/ATF bZIP transcription factor)
- CRYBG2 (crystallin beta-gamma domain containing 2)
- CYP3A4 (cytochrome P450 family 3 subfamily A member 4)
- DCAF1 (DDB1 and CUL4 associated factor 1)
- DECR2 (2,4-dienoyl-CoA reductase 2)
- EPB41L1 (erythrocyte membrane protein band 4.1 like 1)
- ESRRG (estrogen related receptor gamma)
- FAXDC2 (fatty acid hydroxylase domain containing 2)
- FBXW10B (F-box and WD repeat domain containing 10B)
- FGFR4 (fibroblast growth factor receptor 4)
- FLRT2 (fibronectin leucine rich transmembrane protein 2)
- FZR1 (fizzy and cell division cycle 20 related 1)
- GADD45G (growth arrest and DNA damage inducible gamma)
- GK3 (glycerol kinase 3)
- GLYAT (glycine-N-acyltransferase)
- GPATCH2L (G-patch domain containing 2 like)
- GPR6 (G protein-coupled receptor 6)
- GRIP2 (glutamate receptor interacting protein 2)
- HESX1 (HESX homeobox 1)
- KIAA1654
- KIF25 (kinesin family member 25)
- KRT32 (keratin 32)
- LARGE1 (LARGE xylosyl- and glucuronyltransferase 1)
- LEFTY2 (left-right determination factor 2)
- LILRB3 (leukocyte immunoglobulin like receptor B3)
- LINC00115 (long independently transcribed non-coding RNA 115)
- MAGOH2P (mago homolog 2, pseudogene)
- MECP2 (methyl-CpG binding protein 2)
- MEGF6 (multiple EGF like domains 6)
- MTCL2 (microtubule crosslinking factor 2)
- MVB12B (multivesicular body subunit 12B)
- MYOZ3 (myozenin 3)
- NCALD (neurocalcin delta)
- NEFM (neurofilament medium chain)
- NSD3 (nuclear receptor binding SET domain protein 3)
- NUDC (nuclear distribution C, dynein complex regulator)
- PAX2 (paired box 2)
- PBXIP1 (PBX homeobox interacting protein 1)
- PCDHA5 (protocadherin alpha 5)
- PCNX1 (pecanex 1)
- PCSK6 (proprotein convertase subtilisin/kexin type 6)
- PDCD2 (programmed cell death 2)
- PEX16 (peroxisomal biogenesis factor 16)
- PHF14 (PHD finger protein 14)
- PLCL2 (phospholipase C like 2)
- PLD1 (phospholipase D1)
- PLPPR4 (phospholipid phosphatase related 4)
- PLXNC1 (plexin C1)
- PPP4R4 (protein phosphatase 4 regulatory subunit 4)
- PSMB9 (proteasome 20S subunit beta 9)
- PSMD5 (proteasome 26S subunit, non-ATPase 5)
- PVT1 (Pvt1 oncogene)
- RB1 (RB transcriptional corepressor 1)
- RIBC2 (RIB43A domain with coiled-coils 2)
- RPS3A (ribosomal protein S3A)
- RUNDC3A (RUN domain containing 3A)
- SAPCD1 (suppressor APC domain containing 1)
- SARM1 (sterile alpha and TIR motif containing 1)
- SCEL (sciellin)
- SLC35F6 (solute carrier family 35 member F6)
- SLC67A1-AS (SLC67A1 antisense RNA)
- SRF (serum response factor)
- SRGAP3 (SLIT-ROBO Rho GTPase activating protein 3)
- SSX3 (SSX family member 3)
- SVEP1 (sushi, von Willebrand factor type A, EGF and pentraxin domain containing 1)
- TCL6 (T cell leukemia/lymphoma 6)
- TCP10L3 (t-complex 10 like 3 (pseudogene))
- TK2 (thymidine kinase 2)
- TMLHE (trimethyllysine hydroxylase, epsilon)
- TSNAXIP1 (translin associated factor X interacting protein 1)
- TTC38 (tetratricopeptide repeat domain 38)
- TTLL1 (TTL family tubulin polyglutamylase complex subunit L1)
- TXK (TXK tyrosine kinase)
- UGT2B15 (UDP glucuronosyltransferase family 2 member B15)
- VWA5A (von Willebrand factor A domain containing 5A)
- ZC2HC1C (zinc finger C2HC-type containing 1C)
- ZFP36L1 (ZFP36 like 1 zinc finger CCCH-type)
- ZNF37BP (zinc finger protein 37B, pseudogene)
- ZSCAN18 (zinc finger and SCAN domain containing 18)

Decreased expression (96):
OSMR, ERMAP, CRYBA2, ZNF768, NBEAL2, CLCA1, PAK6, ELAVL3, DSPP, TIMM50, GALNT14, THOP1, DDX51, RWDD2A, MDFI, ZNF415, MGP, PDE6C, HOXC4, TNFSF13, NACA2, SCIN, ITPKA, SARS2, H4C1,
KRT6A, GPRIN2, FAAP24, PROX1, ZNF76, RNF126P1, NUP62CL, GRTP1, PITPNM1, STARD5, DOCK1, ZNF747, EN1, RTL10, ERO1B, P2RY6, SELENOP, TUBA3C, HDAC7, B3GALT4, IFI44L, FOXC1, ZNF222, GREB1L, ADGRB2,
PIGL, ELOVL4, SAMD9, VASH1, RHBDF2, DBF4B, CARD8, H1-6, TH, CHM, ZFHX3, CSF1R, LMNB1, MRNIP, INCENP, HOXC8, TUT1, ZNF334, SLC12A8, KMT5A, GMEB1, FAM186A, C22orf46P, GTF2I, CPZ,
IREB2, POM121, LOC100286895, LYRM9, TINAGL1, RELB, C6orf47, MEGF8, CEMIP2, BBOF1, HOOK1, ZNF343, GAL3ST4, LRRC37A4P, SH3TC1, NEAT1, CYP26B1, DTX2, CBL, SPEG, SIRAL2
